# Guanabenz

Organism: Homo sapiens
Source: Enrichr library LINCS L1000 Chem Pert Consensus Sigs
Set type: genes differentially expressed after treatment with a drug or compound
Resource: https://maayanlab.cloud/sigcom-lincs/#/Download

Up-regulated or higher (246):
BUB1B, CAVIN2, CCDC86, CD70, OLFM4, SNX10, MTA1, RELN, JUP, GNAS, S100A9, PPP2R5E, CENPU, CXCL11, SLC39A8, PLA2G2A, SORBS2, SEC23A, CXCL9, BASP1, MAD2L1, MYO6, MEST, PMM2, ABAT,
CCNB2, ABCA2, MSANTD2, CASP3, COL4A5, LCN2, FOXF1, ARHGAP5, CPSF1, LPAR1, PLS1, OSBPL10, MICU2, DCK, PPP3CA, ME1, DEFA4, IGFBP2, MS4A3, GZMB, PIK3C2B, PHACTR2, CENPE, MPZL2, PFKM,
KIF2C, CDK8, KLK5, RBM26, CXCL10, CLDN3, FAM3C, SATB2, NCAPD2, PSMD3, SMAD6, NR2F2, HMG20B, IPO13, ADCY9, AUH, GALNT3, LMNB2, EHF, ADGRG6, PTCH1, TMEM267, TNFSF10, RTN1, OXCT1,
GSDMB, CAV2, TGFBR2, MEIS2, CDS1, VCAM1, WSB1, POU2AF1, SMC1A, CTNND1, UBE2A, TBC1D9, ERBB3, CD163, ACTN1, TYMS, CCNF, NTRK2, LIMA1, PMP22, AKR1B10, PLBD1, MID1, CXCL13, AASDHPPT,
SCARB2, GNG10, SHROOM2, TMEM165, TPD52L1, PTPRD, KANK1, TACSTD2, KAZN, SSX1, PTPRK, PRG2, S100A12, SOCS1, MKNK1, PFDN4, KRT7, ADIRF, HBD, CASP10, CSAD, VTCN1, ATP11B, NEDD9, ALOX5,
SHTN1, ST6GALNAC5, OSBPL8, TMEM100, LRP5, SFTPC, TSPAN12, NQO1, PTPN3, KRT6A, BMP4, RAD23B, DPYD, CKS2, CFTR, CHN2, CCL8, NAV3, PRR15L, AHR, HBB, DNAJA3, KLK6, RXRA, SCNN1A,
CLIC5, LRRC40, MNDA, EIF4G3, ALDH1A1, CLDN4, CCNG2, NBEA, UGCG, TOP2A, PERP, MMP12, EPB41L4B, MUC4, CAMK2N1, TCAF1, AIM2, CD93, CFD, SLC24A3, NMU, TP63, PAFAH1B1, LMNB1, PDGFRA,
LGALS2, CAMKK2, RHOH, FEZ1, HHEX, ANXA3, CD40, RRBP1, P2RY14, ADAMDEC1, RNF6, DST, FUBP3, S100A8, LPCAT4, ENPP2, LRRC1, ZBED2, CSF2RB, ANKRD12, SRGN, RAB25, ELANE, HNRNPH2, NXN,
AGRN, LYZ, MRTFB, ANKRD27, JCHAIN, EPHB2, CLC, DTX4, ZNF318, PRC1, EFEMP1, GPD1L, ACTR3, SP3, EXT1, DCTD, ARMCX3, TUBGCP3, PLPPR1, SLC11A2, CSTA, PCLAF, LGALS1, CLIC3, ELP1,
KCNJ2, TXN, LGALS8, PPL, PPA2, APOD, VPS28, MED24, NIPSNAP2, LIMCH1, CA12, DMXL2, WWC3, COLEC12, CD14, P4HTM, SACM1L, TGM2, GBP1, CASP8, CDC20

Down-regulated or lower (244):
AAMDC ABHD5 ACTA2 ADD3 ADGRG2 AHNAK2 AK4 AKIRIN1 ALDH1A2 ANO1 ANXA5 ANXA6 AP1S2 APOA2 APOLD1 AREG ARG1 ARL4A ASPN ASTN2 ATF3 ATF4 ATP2B4 BEX1 BEX3
BPHL BRD2 BTG3 CALCA CANT1 CAPN6 CCNL1 CD59 CDH2 CDKN2A CETN2 CGA CHAC1 CHMP6 CLGN CLTB CNIH3 CNN1 CORO1A CP CRISPLD2 CSRP2 CX3CR1 CXADR CXCL12
CXCL3 DACH1 DACT1 DDIT3 DDIT4 DLK1 DNAJB1 DPYSL3 DSP DUSP1 DUSP6 DYRK3 EGR2 EIF3G EIF5 EIF5A ELN EREG ESR1 FABP7 FBLN5 FCMR FGF2 FHL1 FLG
FN1 FNTA FOLR1 FOSB FOSL1 FST G0S2 GAS1 GINS4 GJC1 GOLGA7 GPM6B GUK1 HAL HERC5 HEY1 HLA-DQA1 HNRNPAB HOMER2 HP HTRA1 IFI16 IFI27 IFI44L IFI6
IFRD2 IK IL11 IL1B IL6R INHBA INHBE INPP5F ISG15 ITM2A JAM2 JMJD6 KDM3A KDM5A KLF2 KRT19 L1TD1 LGALS3BP LIN28A LRRC17 MAFF MAP1LC3B MAP4K4 MGLL MICAL2
MLF1 MMP1 MOXD1 MXRA7 MYBPC1 MYL9 NANOG NCK1 NDN NDP NEFM NENF NR4A2 NRBF2 NRIP3 NSA2 NUPR1 OAT ODC1 OGN ORM1 OXA1L PCOLCE2 PDE4DIP PEG3
PELI1 PENK PER1 PER2 PFKFB3 PFKP PHKG2 PHLDA1 PHLDA2 PIPOX PLAUR PLP1 PMEL PMEPA1 PODXL POSTN PPOX PPP1R15A PRELP PRODH PROM1 PTGER2 PTGS2 PVALB RAMP1
RBKS RBM34 RBP1 RGS4 RNASEH2A RNF167 RPS26 RRP8 RRS1 SCD SCG5 SEMA4C SERPINA3 SERPINB2 SLC22A4 SLC2A3 SLC30A1 SLC35G2 SLC6A15 SNX7 SORBS1 SPARC SPINK1 SPINK5 SQSTM1
SRD5A1 STC1 TAF10 TAGLN2 TCEAL9 TENT5A TFF1 TFPT THBS2 THBS4 TLR4 TMED9 TMEM158 TMOD1 TNFAIP3 TNFAIP6 TNNT1 TNS1 TOB1 TOM1L1 TPM2 TPPP3 TREM1 TSPAN8 TSPYL5
TTPAL TUBA1A TUBB2A TUBB2B TUBB6 TUFT1 TYRP1 UBE2G2 UPP1 VCAN VCL VNN1 VPS35 XPO7 YPEL5 YRDC YTHDF1 ZC2HC1A ZIC1
